Organism: Homo sapiens
Source: Enrichr library LINCS L1000 Chem Pert
Set type: genes differentially expressed after treatment with a drug or compound
Resource: https://clue.io/

Up-regulated or higher (42):
ANKRD10, ATF3, ATP10B, BTG2, C3, CCL20, CFB, CGA, CHI3L1, CPM, CXCL10, CXCL3, CXCL5, CXCL8, CYBA, DLK1, DUSP2, FLNA, GATA3, GHR, H1-2, HPGD, KIAA0485, LGALS3BP, ME1,
MGLL, NEB, NYNRIN, PLA2G2A, PLOD2, PRKAR2B, PTGS1, PTX3, RHOBTB3, SERPINB2, SFRP1, SOD2, SPP1, TFF1, TNFAIP3, TSPAN3, WFDC2

Down-regulated or lower (20):
- AURKA (aurora kinase A)
- CADM1 (cell adhesion molecule 1)
- CANT1 (calcium activated nucleotidase 1)
- CD24 (CD24 molecule)
- CXCL14 (C-X-C motif chemokine ligand 14)
- DUSP3 (dual specificity phosphatase 3)
- GARRE1 (granule associated Rac and RHOG effector 1)
- IGF1R (insulin like growth factor 1 receptor)
- IGFBP7 (insulin like growth factor binding protein 7)
- KRT23 (keratin 23)
- KRT5 (keratin 5)
- MAPKAPK3 (MAPK activated protein kinase 3)
- MAT2A (methionine adenosyltransferase 2A)
- NET1 (neuroepithelial cell transforming 1)
- PTGDS (prostaglandin D2 synthase)
- SPARCL1 (SPARC like 1)
- TBP (TATA-box binding protein)
- TLR4 (toll like receptor 4)
- YTHDF1 (YTH N6-methyladenosine RNA binding protein F1)
- ZMIZ1 (zinc finger MIZ-type containing 1)

Set: LJP006 SKBR3 3H-A443654-0.37
